BRD-K46313713
Homo sapiens, Harmonizome dataset LINCS L1000 CMAP Chemical Perturbation Consensus Signatures

Set type: small molecule perturbation
Association: gene-small molecule associations by differential expression of gene following small molecule perturbation
Measurement: gene expression by L1000 assay

Increased expression (246):
RPS15A, RPS3A, RPL22, RPS21, COL1A1, COL3A1, WNT5A, COL1A2, SIRT4, COL5A1, VSTM4, LUM, STEAP1B, HDAC2, HTRA2, MMP12, UFSP2, PHKB, ATP2B4, GALT, DCN, RPS27A, LAMA4, LRP6, PALLD,
PAFAH1B1, LTBP1, CCN4, DYNC2LI1, HOXB6, NUP205, SERTAD2, NCOA3, LOX, USP20, PRSS12, IGF2BP2, ADH1C, CEL, EMILIN1, ANXA6, DRC9, MAP1S, PLA2G4C, MAP3K6, CLIP3, SMC4, NPHP4, H6PD, MEIS1,
CDH11, SNRPF, PGRMC1, ARHGAP35, ADA, ACKR4, FGF7, FBXO42, TOP2A, ZDHHC13, CCND1, POLR1F, AEBP1, FAM149B1, ZNF516, SPON2, NFE2, RPS6, SNAPC1, MAPK9, SDHB, CASK, LIMA1, VPS72, SNX2,
BCL2L10, SEC23IP, CD248, LRRC32, SULF1, ADAM8, VIPR2, COL6A3, POGLUT2, SYNE3, KLC1, GFI1B, IL26, IGFBP5, DOK4, UNC13A, ZDHHC18, POFUT1, HOXB3, RAB23, HEPH, WNT2, RIOX2, LTA, NPR2,
KIN, CAND1, SERPING1, COL6A2, ISLR, FILIP1L, HLX, COPB2, SFRP4, FABP6, HAND1, FAM20B, HOOK1, TUBA1A, COL15A1, IL15RA, LMCD1, BATF3, FMO3, PPFIA1, FCHO1, PDZRN3, SINHCAF, ENO2, RPS15,
TINF2, FOXL2, ARL4D, CLEC11A, FADD, TCEAL9, ACTR1B, INPP1, EGFL6, EMP1, PKN2, MSTN, JAG1, CR1, PLS1, PFKP, RNLS, WNT2B, CRMP1, PRKAG2, ANKS1A, SEPTIN11, NR0B1, ITPA, RALA,
ST7, ABCB6, RIMBP2, NUP160, SPA17, VCAN, PKNOX2, CTSL, DCAF10, SCAND1, DDHD2, ATRN, PMAIP1, A4GALT, POU3F4, BOLA1, VDAC1, CBLC, RECK, PRKY, UCK2, ZC2HC1A, CCL11, KDM5D, IL19,
GAS1, EXTL2, RALGDS, ZNF146, DCAF6, CCNA2, MAN2B1, MMP11, IFI16, TUBA4B, SDC1, SMARCE1, EIF2B2, LMNA, TRPV2, SRSF4, THUMPD2, CLDN4, ACAP2, LRRC40, COL6A1, PSG2, RNF7, BCL9, CLCA2,
PER3, BCKDHA, DSPP, RGS14, KATNBL1, MSH6, CNR2, CLASRP, COL16A1, FN1, ARL3, FAT4, ZEB1, SPARC, PTK7, POLH, UBXN7, COLEC11, SERPINH1, EXOC2, PCDHGA10, DFFB, HDHD5, FTSJ1, ACYP1,
MFAP2, TBCB, PDCD5, MFN1, NHERF2, RAB11FIP1, FRK, GNB5, PAPPA, MAVS, TYMS, SNAI2, PRCP, SVIL, CTDNEP1, YIF1A, CHST1, PKD1L1-AS1, ZNF133, RBM7, PRMT3

Decreased expression (346):
RPL31, BTBD18, RPL19, RPL32, GPR75, RPS23, QPCTL, RPL37A, R3HCC1L, GRK4, PPT1, CADM3-AS1, NME1, RPS18, PPIA, SLC22A6, CNMD, LPAR4, NOCT, GRIA4, PNPLA4, RPLP1, PLSCR2, ZNF208, MSRA,
SPOCK2, LONRF3, SLC22A8, IZUMO4, LGMN, NPHS1, KL, MON1B, RPL7A, MYH15, SEMA6D, MGST2, ADGRA3, RPS24, UBE4A, NEUROD2, CD8B, SKIL, B3GALT1, KCNAB3, TP53TG1, PVT1, RCAN3, AKAP3, KLRG1,
RPS10, OR10J1, SLC16A6, RPL23A, BEGAIN, LRTM1, RLBP1, H4C1, DISC1, MTMR9, SLC5A2, SLC7A2, RPL23AP32, CTNND2, ENTPD5, FGF1, KCNJ9, PSME3IP1, PMFBP1, TLL2, BLM, GNMT, NACA, PTMA, NMRK2,
MBTPS1, SPAM1, HERC2P3, OLR1, PABPC3, SLC16A2, RYR3, PAFAH2, ADAM20, TECR, DPP8, CROT, PCDHB1, TNMD, WIF1, IL17B, WNT10B, KANSL3, TMA7, ZFR2, LAS1L, USP46, RUNDC3B, FAM76A, SLC13A3,
ECEL1, CFL1, TNFRSF10B, UMOD, APOM, USP2, GPR176, TMEM209, SNX29, MYO16, LITAF, HPCAL4, TBC1D30, TMEM53, GPC5, COLQ, SLC68A1, FZD9, TNN, B3GAT1, FAM90A1, NENF, RPL21, XRCC6, KYNU,
LLPH, KCNIP1, ACTL7A, FN3K, DLX4, SLC12A3, DDX27, NLGN3, SPTBN5, ZNF510, ZNF8, CD8A, CBLL1, MCF2, SEPTIN4, SERPINI1, PAH, TSPO, PI15, TSKS, TRPM3, NAP1L2, PPARGC1A, H2AP, OR11A1,
MC4R, PDE4B, BTG2-DT, NECAB2, MYBL1, NPTX1, RNASET2, COL9A2, ALDH3B2, BRDT, CPE, CHML, LHX2, MARCHF6, ERO1B, ADAM11, RPGRIP1, MATN3, COL17A1, ARL6IP1, ORC1, BTRC, KCNJ10, CITED1, INHA,
CD3G, MCPH1, PRND, ETNK2, CNPY3, KCNMB3, RPL41, KARS1, SLC22A2, LINC01565, NAA16, PDZD2, ZNF391, SLC6A1, MAGI1, ADPRH, ECE2, LENEP, ZP2, CPB1, HGFAC, B3GNT4, NGF, ZNF331, DRICH1,
CRISP2, APOL5, COL9A1, BMP5, PPEF1, SLC49A3, VAMP2, OPRPN, PRKACG, GDAP1, REXO5, ADGRB2, CCDC28A, ACSL6, CNGA1, ADM2, ASPHD1, CRYAA, RPS25, MTMR12, AFP, RNF185, PRPF4, OR3A3, CNTN2,
NMU, HTR1A, PRM1, GJC1, RSPH6A, RPL27A, KLRK1, BRINP3, DAZL, SOX5, SEMA3E, CD4, ADAT1, PPY2P, CTNNAL1, OR7A17, GNG3, LRP1B, GHITM, RASSF1, PBLD, FTO, BDNF, CYB5R2, SLC22A14,
GGTLC1, ABCB1, USP36, YWHAB, SYNGR4, THBS4, PCDHGA9, CCDC82, SH3GL2, KIF21B, OCM2, PGLYRP1, NDUFA2, SNF8, CEP112, LGI1, OXTR, ESRRG, SERHL2, UBXN2B, BPY2, TRAPPC2, LOC283683, GOT2, BRINP1,
LINC03124, GALR3, MT1F, CCNK, TAOK1, RNF186, NEUROG1, LCN1, SHMT1, EBLN2, PSAT1, MAPRE1, WNT1, SRSF3, ZNF160, CD68, UBQLN3, LILRA2, SUSD5, CUBN, LY9, BTNL2, THNSL2, POU4F1, ATAD5,
ARHGEF12, TMEM243, QRICH1, PYGM, SLC25A3, UGGT1, METTL16, ALDH7A1, FAM131B, BCAP31, LRCH1, IFNA21, ALOX15B, ASTN1, IL18BP, RPL9, SLC6A12, YIPF1, RBMXL2, ADORA3, MAPK8, SNCA, HESX1, DDX25, CDKL5,
ACSBG2, ACSF2, HMGN5, ZBTB24, ARSB, SHCBP1L, MTMR10, NPHS2, KRT38, ZNF839, PARK7, ATP1A2, ENTPD6, ALPK1, CLDN11, CREBL2, MT1G, NDUFS6, GPATCH2, GPR32, CATSPERG
